Experiment: linc1457 experiment 115
Species: Mus musculus
Database: LncRNA2Target, expression changes after lncRNA knockdown or overexpression

Genes that go up (1310):
1110059E24Rik, 1600012H06Rik, 1700073E17Rik, 1810009A15Rik, 1810055G02Rik, 2010204K13Rik, 2310061I04Rik, 2610002J23Rik, 2610306M01Rik, 3110073H01Rik, 4930481A15Rik, 4930503H13Rik, 5930438M14Rik, 6230424C14Rik, 9030405F24Rik, 9430015G10Rik, A830018L16Rik, Aars2, Aarsd1, Abca2, Abcb8, Abcf3, Abhd1, Abhd14b, Abhd17a,
Abhd17c, Abhd8, Abtb1, Acaa2, Acap3, Aco1, Actn3, Adam11, Adamts15, Adamts7, Adarb1, Adat1, Adat3, Adck1, Adck2, Adgra3, Agbl5, Agl, Ago3, Agpat5, Ahi1, Ahsa1, Ak3, Akap17b, Akr7a5,
Aldh9a1, Alg11, Alg2, Alg3, Alg6, Alkal1, Anapc11, Anapc7, Ankrd13d, Ankrd40, Ankrd54, Anks1, Anks3, Ankzf1, Ano10, Antkmt, Aox1, Ap1g2, Ap1s3, Ap2a1, Ap2s1, Ap5z1, Apbb1, Apeh, Apoc2,
Appbp2os, Arfip2, Arhgap1, Arhgap17, Arhgap18, Arhgap22, Arhgap31, Arhgap39, Arhgef11, Arhgef19, Arhgef40, Arhgef5, Arhgef7, Arid3b, Armc1, Armc6, Armc7, Armc9, Armcx3, Armcx6, Asphd2, Asxl2, Atg13, Atg2a, Atg7,
Atp13a1, Atp1b2, Atp5f1d, Atp5me, Atp5mf, Atp5mj, Atp6v0b, Atp6v0e2, Atp6v1e2, Atp9b, Atpsckmt, Atrip, Aup1, AW549877, B3galnt2, B4galt3, Bacc1, Bace1, Batf3, Bbs10, BC004004, BC017158, BC030867, Bcat2, Bckdk,
Bcl11a, Bcl2l13, Bcl6b, Bfar, Bhlhe23, Bmi1, Bmp1, Bnip1, Borcs5, Brat1, Brf2, Brpf1, Brsk2, Brwd3, Bscl2, Btaf1, Btbd17, Btbd6, Btbd7, Bub3, C030006K11Rik, C130051F05Rik, C1qtnf6, C4b, Cacfd1,
Cacnb3, Cad, Camk4, Camkv, Camsap3, Cap2, Capn10, Carmil1, Cars2, Caskin2, Cbarp, Cbll1, Cbs, Cbx2, Cc2d1a, Cc2d1b, Ccdc134, Ccdc136, Ccdc137, Ccdc167, Ccdc22, Ccdc28b, Ccdc82, Ccdc97, Cchcr1,
Ccl20, Ccm2, Ccn5, Ccno, Cct7, Cd276, Cd2bp2, Cda, Cdan1, Cdc14a, Cdc14b, Cdc42bpb, Cdca5, Cdca7, Cdhr1, Cdip1, Cdk20, Cdk4, Cdk5, Cdk6, Cep152, Cep350, Cep41, Cep76, Cep89,
Cfap410, Cfap418, Cfap52, Cfc1, Chaf1a, Chchd2l2, Chid1, Chkb, Chm, Chml, Chpf, Chrm4, Clcn7, Clip3, Cln3, Clptm1, Cmtr1, Cnn2, Cnot12, Cnp, Coasy, Cog4, Commd4, Commd7, Commd9,
Comt, Cop1, Cops9, Copz1, Coq4, Coq5, Coq6, Coq8b, Cox19, Cox7a2, Cox7b, Cpd, Cpped1, Cpsf1, Cracd, Crat, Crb2, Crtc2, Cryba2, Cstf2t, Ctdsp1, Ctps2, Ctsd, Ctu2, Ctxn1,
Cuedc1, Cuta, Cux1, Cybc1, Cyc1, Cyp27b1, Cyp4f16, D8Ertd738e, D930048N14Rik, Dad1, Dalrd3, Dbndd2, Dcaf11, Dchs1, Dctn1, Ddb1, Ddit3, Ddt, Ddx28, Ddx31, Ddx41, Ddx47, Ddx49, Deaf1, Dele1,
Dennd10, Dennd11, Dennd2a, Dennd2d, Dennd6b, Derl2, Dgat1, Dgcr8, Dhrsx, Dhx34, Diablo, Disp3, Dlgap4, Dmac2, Dmap1, Dnaaf19, Dnajb1, Dnajc11, Dnajc17, Dnajc5, Dnase1l1, Dnm1, Doc2g, Donson, Dpagt1,
Dpf2, Dph1, Dpm2, Dpm3, Drg2, Dtx2, Dus1l, Dusp28, Dym, Dync1h1, Dynll1, E2f8, Ece2, Ech1, Edc3, Edrf1, Eef1akmt2, Efcab7, Efnb3, Egln2, Eif1b, Eif2b2, Eif3d, Eif3f, Eif3k,
Eif4ebp3, Eif5a2, Elmod3, Elovl6, Elp3, Elp5, Emb, Emc10, Eml3, Emsy, Endov, Eng, Engase, Enkd1, Eno2, Enpp2, Entpd7, Entrep3, Epha1, Ercc1, Eri3, Ess2, Ets2, Evc, Evl,
Exo1, Exoc1, Exoc3l2, Exosc10, Ext1, Eya3, Faap100, Fadd, Fah, Fam120b, Fam174c, Fam219a, Fam229b, Fam89b, Fam8a1, Fam98a, Fancb, Fancc, Farp2, Farsa, Fastkd1, Fastkd2, Fastkd5, Fbh1, Fbxl15,
Fbxl19, Fbxl6, Fbxo33, Fbxo7, Fbxw5, Fbxw8, Fcf1, Fcho1, Fes, Fgd2, Fgfrl1, Fgr, Fh1, Fhod1, Fis1, Fitm2, Fkbp4, Flot2, Foxo1, Frmd8, Ftsj1, Fundc1, Fut10, G6pdx, Gabarap,
Galnt16, Gamt, Ganc, Gatb, Gba1, Gba2, Gcfc2, Gcn1, Gemin4, Gemin5, Gfod2, Gfus, Gga1, Gga3, Gins3, Gja10, Gjd3, Gla, Gli3, Glmp, Gm2093, Gm2745, Gm3086, Gm3604, Gm5142,
Gm5577, Gm6812, Gm8630, Gm9927, Gmeb2, Gmppa, Gmpr2, Gne, Gnpat, Got2, Gpd1l, Gpn1, Gpnmb, Gpr137, Gpr180, Gpr4, Gprin1, Gps1, Gpx1, Gpx3, Grik5, Grip1, Grpel1, Gtf2h4, Gtf2i,
Gtf2ird2, Gtpbp1, Gucd1, Gulp1, Gxylt1, H13, H2-DMa, H2ac18, H2ac25, H2bc12, H2bc27, Habp4, Hadha, Haspin, Haus7, Hba-ps4, Hdac10, Hdac11, Hdac5, Hdac6, Heyl, Hgs, Higd2a, Hip1, Hip1r,
Hmgxb3, Hoatz, Hoxa13, Hras, Hsf1, Hspa12b, Hspb6, Hspbp1, Hspe1, Hsph1, Htra2, Htra3, Htt, Hvcn1, Hyal1, Hycc1, Ice1, Icmt, Ide, Idh3g, Idnk, Ier5l, Ift22, Ift27, Igdcc3,
Igf2bp2, Igflr1, Igsf1, Il4ra, Ilk, Immp1l, Immt, Imp3, Inava, Inip, Inka2, Ints1, Ints11, Ints12, Ints15, Ints9, Ipo13, Iqce, Iqsec1, Irak1, Irf2bp1, Irgm2, Irgq, Irx1, Isyna1,
Itfg2, Itga1, Itgb3bp, Itgb5, Itpr2, Jade2, Jagn1, Josd2, Jph3, Jrk, Kbtbd3, Kbtbd4, Kbtbd7, Kbtbd8, Kctd17, Kdg4, Kdm4b, Kdm7a, Kif1c, Kif4, Kiz, Klc4, Klhdc3, Klhl25, Kng1,
Kri1, Krt14, Krtcap2, Kti12, Lag3, Lamb2, Lamtor5, Lcmt1, Ldlrap1, Lig4, Lilrb4a, Limd1, Lin7b, Lipa, Lman2, Lman2l, Lmntd2, Lonp1, Lpar2, Lpar4, Lppos, Lrba, Lrfn3, Lrp3, Lrrc45,
Lrrc47, Lrrfip2, Lrsam1, Lrwd1, Ltb4r1, Ly6a, Ly6c2, Ly6e, Lynx1, Lysmd2, Lyz1, Lzts2, Madd, Maf1, Magi3, Magoh, Man1b1, Map10, Map1s, Map2k6, Map2k7, Map3k11, Map4k4, Map7d1, Mapk12,
Mapk8ip2, Mapkap1, Mapkapk3, Mapkbp1, Mapre2, Mark2, Marveld1, Mast3, Matk, Mavs, Mblac2, Mboat7, Mcat, Mcm5, Mecr, Med11, Med16, Med20, Med22, Med25, Med31, Megf6, Megf8, Meis3, Men1,
Metap1d, Mettl13, Mettl16, Mettl17, Mettl3, Mfsd2a, Micall2, Mid2, Mier2, Mif, Mkks, Mlh1, Mllt1, Mlst8, Mlxipl, Mmgt1, Mmp15, Mmp2, Mmp23, Mms19, Mmut, Mns1, Mnx1, Mob2, Mogs,
Mon1a, Mpi, Mpp7, Mprip, Mpzl3, Mrpl13, Mrpl34, Mrpl4, Mrpl48, Mrpl49, Mrps11, Mrps12, Mrps18a, Mrps27, Mrps33, Mrps7, Mrrf, Msh5, Msl3, Msra, Mta1, Mtfp1, Mthfsd, Mtmr1, Mtmr11,
Mtmr7, Mto1, Mtrex, Mul1, Mus81, Mvd, Mvk, Myct1, Myd88, Myg1, Mypop, Mzf1, Naa10, Nabp2, Nadk, Naf1, Nap1l2, Nat6, Nav1, Nbas, Ncbp2as2, Nckipsd, Ncln, Ncoa5, Ndc1,
Ndor1, Ndst2, Ndufa10, Ndufa11, Ndufa2, Ndufa3, Ndufa5, Ndufaf2, Ndufb1, Ndufb3, Ndufs1, Ndufs3, Ndufs7, Ndufv1, Necab2, Nek3, Nhej1, Nherf1, Nicn1, Nif3l1, Nit1, Nkrf, Nme3, Nme6, Nmral1,
Nmt1, Noct, Npepl1, Npepps, Nprl2, Nprl3, Nr1h2, Nr1h3, Nr2f6, Nr6a1, Nras, Nsd2, Nsmaf, Nudt11, Nudt13, Nudt14, Nudt22, Nudt8, Nuf2, Odad3, Ogfod2, Ogfr, Olig1, Opa3, Ophn1,
Or4d2b, Ost4, Otub2, Otx2, Ovca2, Oxa1l, Oxsm, P3h3, P4hb, Pafah1b3, Pafah2, Pak1, Pak4, Pamr1, Pank4, Pard3, Parp10, Parp6, Patl1, Paxbp1, Pcbp4, Pcca, Pcp4l1, Pcsk7, Pcsk9,
Pde10a, Pdlim7, Pdrg1, Pdzk1ip1, Pemt, Pes1, Pex6, Pfdn5, Pgap6, Pgghg, Pgm2l1, Pgm5, Phip, Phka2, Phldb1, Pias3, Pigl, Pign, Pigo, Pigq, Pih1d2, Pik3r4, Pkd1, Pknox1, Pla2g6,
Plcl2, Plod3, Plpp7, Plppr3, Plscr3, Plxnb1, Pmpca, Pms2, Pnkp, Pnpla6, Polk, Polr1h, Polr3a, Polrmt, Pomgnt1, Pomk, Pomt1, Ppcdc, Ppia, Ppih, Ppil2, Ppip5k1, Ppox, Ppp1r16a, Ppp1r37,
Ppp2r3c, Ppp2r5b, Ppp4r1, Ppp5c, Ppp6r2, Ppt2, Pramel26, Prdx1, Prdx4, Prepl, Prkab2, Prkag2, Prkdc, Prl2c3, Prl2c5, Prmt9, Prorsd1, Proser3, Prpf3, Prpf6, Prr12, Prr36, Prrc2a, Prrg3, Psap,
Psenen, Psma7, Psmb3, Psmb4, Psmb7, Psmc3ip, Psmd4, Ptcd2, Ptov1, Ptpa, Ptpn1, Ptpn14, Ptpn6, Ptprm, Puf60, Pycr3, Pygo2, Qars1, Qrsl1, Rab19, Rab24, Rab34, Rabggta, Rac3, Rad51d,
Rad9a, Rai1, Ralgps2, Ramp3, Rap1gds1, Rap2a, Rapgef5, Rassf4, Rbck1, Rbis, Rbm4, Rbm42, Rbp1, Rcbtb2, Rcc1l, Recql4, Recql5, Reep2, Reep3, Reg2, Relt, Rerg, Retnla, Rfx1, Rgl1,
Rgl2, Rgl3, Rgmb, Rgp1, Rgs10, Rgs19, Rhbdd2, Rhebl1, Rhod, Rhog, Rint1, Ripk3, Rmnd1, Rnf11, Rnf123, Rnf208, Rnf217, Rnf32, Rnf40, Rnpepl1, Ropn1l, Rpa1, Rpa2, Rpa3, Rpap1,
Rpia, Rpl10, Rpl15, Rpl24, Rpl29, Rpl30, Rpl31, Rpl31-ps21, Rpl35, Rpl35a, Rpl6, Rpp40, Rps10, Rps25, Rps26, Rps6ka4, Rpusd3, Rrm1, Rtkn, Rtl6, Rtl8c, Rtn2, Rundc1, Rwdd2b, Rxrb,
Sall2, Samd1, Samtor, Sars2, Sbf1, Sbk1, Scd2, Scin, Scyl1, Sdhaf1, Sel1l3, Selenom, Selenon, Selenoo, Selenow, Sema3f, Sema5a, Senp8, Sephs1, Serpina3g, Setd4, Setmar, Sf3b2, Sf3b5, Sfxn1,
Sfxn4, Sgf29, Sgsm3, Sgta, Sh3bp2, Sh3bp5l, Sh3gl1, Sh3pxd2b, Shank3, Shd, Shisa7, Shkbp1, Shld1, Shroom2, Siah1a, Sike1, Sir2l1, Sirt2, Six5, Slc15a4, Slc16a10, Slc16a13, Slc1a1, Slc1a3, Slc25a1,
Slc25a10, Slc25a14, Slc25a22, Slc25a29, Slc25a38, Slc25a47, Slc25a51, Slc26a6, Slc27a3, Slc27a4, Slc29a2, Slc29a4, Slc2a6, Slc35a4, Slc35b1, Slc35b4, Slc35h1, Slc36a1, Slc39a13, Slc39a3, Slc43a1, Slc44a2, Slc46a3, Slc4a2, Slc4a3,
Slc52a2, Slc7a4, Slc9a1, Slc9a8, Slirp, Slx9, Smap2, Smg9, Smim10l1, Smim10l2a, Smim11, Smim20, Smim48, Smim8, Smn1, Smpd1, Smpdl3a, Snai1, Snhg26, Snord33, Snrk, Snrnp200, Snrpd3, Snrpe, Snx11,
Snx19, Snx20, Snx33, Sox19, Spa17, Spast, Spata2l, Spcs1, Specc1l, Spef1, Speg, Spg7, Spindoc, Spns1, Spout1, Spring1, Spsb4, Sptbn2, Srek1ip1, Srl, Ssh2, Ssna1, St6galnac4, St7l, St8sia3,
Stard13, Stard3, Stbd1, Stip1, Stk16, Stk40, Stn1, Stx18, Sugp2, Supt3, Supt4a, Supt5, Suv39h1, Swsap1, Syk, Sympk, Synj1, Sytl1, Sytl4, Szt2, Taco1, Taf10, Taf12, Taf6l, Tapbpl,
Tars2, Tbc1d17, Tbc1d22a, Tbc1d5, Tbc1d7, Tbc1d9b, Tbcd, Tbkbp1, Tbl3, Tbxa2r, Tcf25, Tcirg1, Tcn2, Tekt5, Tepsin, Tex9, Thap11, Thap4, Thbs2, Thoc2l, Thop1, Tial1, Ticam1, Timm10, Timm10b,
Tjap1, Tlcd3b, Tle2, Tm2d2, Tmem120b, Tmem126b, Tmem132a, Tmem147, Tmem150a, Tmem164, Tmem167, Tmem176a, Tmem176b, Tmem177, Tmem179b, Tmem192, Tmem198b, Tmem214, Tmem242, Tmem254, Tmem259, Tmem39b, Tmem68, Tmem70, Tmem82,
Tmem86a, Tmem88, Tmub1, Tnfrsf19, Tnip1, Tns2, Tom1l1, Tpx2, Traf3, Traf5, Trafd1, Trap1, Trappc5, Trem1, Trem2, Trex1, Trib1, Trim3, Trim32, Trio, Trmt10b, Trmu, Troap, Trp53i11, Tsen2,
Tspan5, Tspoap1, Tspyl2, Ttc23, Ttc27, Ttll1, Ttll12, Ttll5, Tub, Tubb5, Tubg1, Tubgcp2, Tubgcp6, Twnk, Txlng, Txnl4a, Txnl4b, Txnrd2, Tyro3, Ubald1, Ubap2, Ube2a, Ube2d-ps, Ube2l3, Ube3b,
Ubl5, Ubox5, Ubqln2, Ubqln4, Ubxn2b, Ufsp1, Uimc1, Umps, Unc119b, Unc45a, Upk2, Upp1, Uqcrb, Urod, Use1, Usp40, Vars1, Vars2, Vegfd, Vipas39, Vma21, Vps16, Vps29, Vps37b, Vps37c,
Vps45, Vps51, Vrk3, Vwa8, Wdpcp, Wdr18, Wdr24, Wdr4, Wdr83os, Whr1, Wipf2, Wnk2, Wnt5b, Xab2, Xirp2, Xpo1, Xpo5, Xrcc1, Xrcc3, Yars1, Ybey, Yeats2, Yif1a, Yju2, Zbtb17,
Zbtb3, Zbtb40, Zbtb47, Zbtb48, Zc3h12c, Zc3hc1, Zdhhc1, Zdhhc6, Zdhhc8, Zer1, Zfhx3, Zfp1006, Zfp1008, Zfp120, Zfp276, Zfp33b, Zfp341, Zfp346, Zfp358, Zfp41, Zfp418, Zfp422, Zfp433, Zfp446, Zfp455,
Zfp507, Zfp513, Zfp523, Zfp526, Zfp598, Zfp609, Zfp612, Zfp623, Zfp661, Zfp689, Zfp696, Zfp708, Zfp748, Zfp777, Zfp809, Zfp821, Zfp862-ps, Zfp865, Zfp866, Zfp868, Zfp87, Zfp874b, Zfp94, Zfp940, Zfp944,
Zfp954, Zfyve19, Zgpat, Zik1, Zkscan8, Zmiz2, Znrd2, Zranb1, Zscan10, Zw10

Genes that go down (1065):
Sinhcaf, Btg1, Adss, Gpr160, Etfa, Gadd45a, Gsta4, Stt3a, Vmp1, Samd4b, Dctd, Rc3h2, Cgn, Tsnax, Ints8, Tmem87a, Asns, Dock6, Cct6a, Pabpc4, Aspm, Arl4a, Nfx1, Snx27, Ptpn12,
Notch1, Pgm1, Ell2, Usp8, Wsb1, Neo1, Srp54a, Itsn2, Plaa, Golga4, Zfp936, Med7, Ppp1r12a, Bcl7b, Zfp820, Ranbp1, Psmd12, Agk, Ptbp2, Mid1ip1, Fam107b, Trim13, Ramac, Sbds, Fndc3a,
Amd2, Ttk, Rbm17, Psme4, Vcl, Nck2, Mis18bp1, Hprt1, St13, Ctnnal1, Ywhaz, 4933417G07Rik, Paics, Fbxo22, Arf5, Crim1, Galnt11, Zfp263, Sap30, Inhbb, Rbm34, Cnbp, Calm3, Kifbp, Arrdc4,
Seh1l, Dync2li1, 2510039O18Rik, Cdk9, Pikfyve, Cln8, AI467606, Pds5a, Steap1, Tcf7l2, Skp2, Kdm4a, Arl5c, Hdac4, Eif1ad7, Ptp4a2, Tob1, Ncoa4, Smarca5, Scoc, Ccdc47, Rhoa, Zfp987, Cpsf2, Tcf20,
Nup160, Nrip1, Slc25a20, Pde4a, Ncoa6, Fbxo3, Zfp984, Ubqln1, Suz12, Csnk2a1, Tars1, Ubr5, Osbpl1a, Cdc73, Gap43, Gls, Nup54, Mcmbp, Lias, Tm9sf2, Sat1, Nanp, Slc71a2, Brd4, Fam120a,
Kdm5b, LOC668643, Dcp1a, Tm7sf3, Ufl1, Iqcg, Ireb2, Impa1, Cyp20a1, Rbbp6, Aida, Ppp2cb, St3gal5, Vasp, Morf4l1, Alyref2, Acot10, Rnf125, Gjc1, Rab12, Marc2, Snx14, Actr8, Dnajb6, Chchd4,
Ddias, Itpka, Macrod2, Atp6v1d, Fus, Tram1, Efl1, Trim55, Rpl4, Ltap1, Crebl2, Med8, Suv39h2, Jup, Cops6, Tmem168, Gltp, Taok1, Dpm1, Gm7072, Elf2, Tstd2, Nampt, Rraga, Knl1,
Bbip1, Pfdn2, Rabggtb, Lefty2, Anln, Pawr, Sec23ip, Mras, Pdha1, Pdcd6, Hyou1, Cdyl2, Nckap1, Aurka, Xrn2, Slk, Dnaja3, Otud4, Tanc1, Arl6, Rbbp4, Mtf2, Fzd5, Decr2, Zfp758,
Tmem185b, Ctdspl2, Tgm1, Stk4, Oxsr1, Fam135a, Aqp3, Bzw1, Dld, Tuba3a, Dars1, Snapc1, Gar1, Atg3, Otud6b, Elovl5, Gng10, N4bp1, Tex19.1, Ints10, Stard3nl, Trim27, Sin3a, Twf1, Hdgf,
Fnip2, Cab39, Lsm14a, Epb41l2, Golga7, Ndufaf7, Rest, Eif1a, Rxylt1, Cyrib, Acot9, Pals2, Zfp52, Nus1, Kdm3b, Fhl2, Ubl3, Ndel1, Vkorc1l1, Tet2, Atad2b, Terf2ip, Faim, Dipk1a, Rhbdf2,
Tprn, Sp3, Cry1, Wee1, Fbxw2, Srsf2, Baz1a, Pdcd10, Etv5, H3f3a, Anp32e, Ckap2, Zfp462, Rnf111, Ipo9, Bclaf1, Ubxn2a, Gid8, Suco, Cap1, Gm3993, Utrn, Arl6ip6, Arl5a, Rbm15,
Tdrd12, A630089N07Rik, Arf3, Ppp4r2, Igf2r, Gclm, Hmgcs1, Cnn3, Mtmr14, Ddx6, Cep70, Caprin1, Uba1, Zfp595, Cltc, Ptges3, Utp18, Snx12, Aatf, Hnrnpl, Ube2d3, Cyfip1, Cd38, Hnrnpd, Rasal2,
Cse1l, Ctps1, Alyref, Smarca5-ps, Zdhhc20, Utp15, Zfp710, Zfp951, Wasf2, Swap70, Msi2, Celf1, Znrf2, Zc3h15, Fgfr3, Zdhhc13, Pigk, Zfp932, H6pd, Mapt, Gsr, Iqgap2, Glyr1, Ppwd1, Rad50,
Slu7, Alyreffm10, Kctd5, Dnajc8, Snx9, Hnrnpf, Mrps16, Tmod3, Npc1, Srp9, Wnk1, Ppp1cc, Lactb, Eed, Cnot8, Pafah1b2, Golph3, Prr14l, Tbx3, Arcn1, Stk26, Snhg1, Tdp2, 2700099C18Rik, Zfp943,
Tmeff1, Snx18, Arpc2, Trap1a, Pcyox1l, Ube2g1, Mbd2, Vrk1, Stk25, Taf15, Nectin3, Fkbp1a, Tbcc, Chd1, Pdpn, Pcgf6, Thbs1, Nid1, Cenpl, Naa25, Clp1, Cdc27, Ift52, Ptma, Smc2,
Laptm5, Heatr3, Rhox5, Sdhb, Tgoln2, Vps4b, Usp38, Pla2g4a, Echs1, Nup153, Mszf81, Ccdc66, Gm6548, Tgfb2, Spats2, Zfp930, Arf6, Zbtb44, Zfp640, Morf4l2, Gcsh, Inpp5d, Nasp, Tmed2, Kctd3,
Polr3g, Mzt1, Srsf5, Kat2b, Sumo3, U2af1, Ldlr, AW146154, Hnrnpc, Sh3glb1, Dusp1, Zfp442, Tmpo, Sack1d, Sdha, Kdm4c, Rfk, Atf1, Fgd1, Atp6v1h, Stau2, Tardbp, Slc12a2, Pold3, 1700049L16Rik,
Plin3, Commd8, Tpm3, Vdac1, Setx, Marchf7, Fbxl5, Nudt4, Ap1ar, Ghitm, Ak2, Irf2bp2, Syf2, Macir, Mir22hg, Cbx3, Ankrd10, Kras, Orc4, Trnt1, Eif2s3x, Hmgb1, Srfbp1, Mier3, Alpl,
Ttc5, Dock9, Ddx52, Mis12, Efr3a, Rbm8a, Brd9, Iqgap1, Brix1, Klf10, Gtf2a1, Ccdc43, Ipo7, Pogz, Ppip5k2, Fignl1, Fbxl3, Slc27a1, Taf1, Tfdp2, Alyreffm2, Rad17, Pdlim5, Ccdc88c, Atp1b1,
Cnot7, Ogdhl, Rars1, Rnd3, Prkci, Hltf, Cdkn2c, Mical2, Ppig, Ranbp2, Gm5458, Septin7, Kmt5b, Arf2, Idh3a, Pten, Sh3bgrl, Etf1, Bcas2, Nol10, Rnf20, Hmgb2, Gtpbp10, Txnl1, Lypla1,
Tmed9, Ebag9, Chek1, Mindy2, Galnt1, Nvl, Gmnn, Hnrnpa1, Asah1, Rab1a, 2310022A10Rik, Mims1, Smarcad1, Nup205, Sec62, Zfp369, Rbm14, Rnf19b, Gpt2, Tiprl, Nfatc2ip, Clstn1, Mtx2, Itgb1, Gsk3b,
Tigar, Ube2h, Nmt2, Tcea1, Atad2, Mrpl44, Rbm15b, Snap23, Usp9x, Gm5396, Thap12, Akap1, Sbno1, Htatip2, Sox2, Cox18, Pex3, Pgam5, Cdc16, Eif2a, Ctnnd1, Klf3, Odf2, Slc6a6, Plagl1,
Cat, Gna12, Dnajc21, Eml4, Zcchc14, Setd6, Bex4, Chp1, Rnf220, Nphp1, Capza1, Gtf2h3, Arpc5, Rnf145, Myo1e, Abcb4, Glmn, Cebpb, Med13l, Brd1, Cdc23, 1110004F10Rik, Gm14308, Kctd6, Btbd10,
Gm5165, Ube2q2, Zfp950, AB010352, Vma22, Canx, Depdc7, Spdl1, Matr3, Eif2s3y, Ciao2a, Mak16, Rchy1, Ndc80, Enoph1, Gm4924, Odc1, Alkbh3, Ncbp3, Socs6, Ei24, Crnkl1, Sirt1, AU018091, Tpd52l1,
Rnf7, C1d, Rbm48, Prpf18, Strbp, Entr1, Zfp948, Spc25, Impa2, Arl6ip1, Foxn2, Tnks2, Gab1, Rad1, Cul4a, Gemin6, Cep44, Afg2a, Calm2, Ube2g2, Pdpk1, Epcam, Kmt2d, Cfap36, Sertad2,
Atp1a3, Pus10, Ccnyl1, Tet1, Jarid2, Sh3bp1, Zfp97, Zfp960, Gm8556, Kdm5c, Top1, Wwtr1, Slc16a1, Adnp, Thumpd3, Morc1, Itprid2, Rmc1, Cdc42bpg, Lasp1, Mettl2, Rmdn3, Tefm, Atp6ap1, Dbf4,
Cripto, Trappc11, Arih2, Pdia4, Zfp1009, Lrrc42, Lap3, Tfcp2l1, Gmps, Ltbp1, Tbl1x, Riok1, Mad2l1, Zfp934, Fam204a, Cenph, Ube2j2, Dpy19l1, Gnl3l, Tsfm, Akap12, Eif3e, Usp14, Atp6v1a, Ccnh,
Pard6b, Ubp1, Tacc1, Tgif1, Ssr2, Laptm4b, Rap1b, Kif20b, Suclg2, Fbxo11, Utp6, Nipsnap2, Slc20a2, Eapp, Tfdp1, Fubp1, Zcchc8, Papola, Terf1, Klf4, Net1, Actg1, Ttc1, Kbtbd2, Yme1l1,
Cdyl, Txndc5, Zfp667, Pask, Trappc3, Nadk2, Sanbr, Rab28, Cald1, Cyb5r4, Kdelr2, Rtn4, Tle3, Rassf3, Camta1, Fam76a, Noazfp, Crlf3, Ino80, Ppp1r8, Trappc6b, Atad1, Med1, Srsf1, Dnajc10,
Asb8, Naif1, Acsl1, Med18, Atp6v1c1, Hmgcr, R3hdm2, Hsd17b12, Smad1, Ptp4a1, Mccc2, Mtdh, Rnf2, Ing1, Ywhag, Cct2, Hmgb1-rs17, Rab2a, Csde1, Aifm1, Zdbf2, Senp2, 4921524J17Rik, Adnp2, Rps14,
Idh1, Pi4k2b, Cebpz, Helb, Fgf7, Kif2a, Actr3, Fmr1, Mphosph8, Carnmt1, Tspan9, Tusc3, Lbh, Grem1, Serinc3, Bclaf3, Ulk3, Zfp982, Nucks1, Plk4, Zfp729a, Tns3, Rnps1, Irak2, Pecam1,
Senp3, Aven, Tlk2, Uap1, Acat3, Rnf17, Ipo11, Zbtb11, Ccni, Cd81, Ralbp1, Cwc15, Pakap, Tmem65, Yes1, Gm3908, R3hdm4, Ippk, Ankrd27, Naa35, Cr1l, Lrrc40, Sh3gl2, Gpn3, Srsf9,
Fubp3, Sppl3, Ppp6c, Aff1, Rbm7, Phyh, Smap1, Wac, Tasor, Rab22a, Hdac2, Pcsk6, Usp15, Dcun1d3, Actl6a, Pim1, Sdr39u1, Zfp512, Haus1, 4930503L19Rik, Arl1, Eif4g2, Zfp410, Osbpl9, Itgav,
Uchl3, Rab5a, Fkbp5, Ift57, Schip1, Abcc4, Actr2, Bcap29, Adcy3, Miga1, Myh9, Dlg1, Sub1, Rdx, Dtymk, Mrpl15, Cdo1, Mat2b, Ryk, Gatad1, Dnaja2, Mycn, Six1, Baz1b, Slmap,
Cops7a, Mosmo, Mga, Vps35, Fam3c, Akip1, Mpdz, Hnrnpa1l2-ps2, Pex5, Nbr1, Rcor1, Ankmy2, Larp4, Mesd, Ccdc127, Phf3, 2010320H13Rik, Rtkn2, Capza2, Tcf7, Cdca3, Gabpa, Tuba1c, Pigm, Ezh2,
Zfp946, Prrc2c, Senp6, Tcerg1, Dse, Dhodh, Ntn1, Rnf115, Psma6, Map3k7, Dcun1d1, Fat1, Mterf1b, Wwp1, Nr0b1, Pdcl, Fam169a, Fut8, Ensa, Nom1, Slc25a30, Psmd5, Zfand6, Taf1b, Cth,
Zfp53, Arf1, Cd9, Sgpl1, Lrp5, Abr, Gnb1, Cggbp1, Tmem39a, Rad21, Snx2, Cirsr, Sdc4, Gigyf2, E130201H02Rik, Ash2l, Wdr45b, Aftph, Dmtf1, Rwdd1, Smc3, Wdr11, Arl8b, Ankrd1, Nsmce3,
Rsf1, D1Pas1, Sco1, Ppp3cb, Hbs1l, Msn, Rmnd5a, Ppp1cb, Ckap5, Olig2, Setd5, Rimklb, Usp22, 2900097C17Rik, Uck2, Dbr1, Rpe, Slc39a10, Bcat1, Csnk1a1, Brap, Smu1, Gpbp1l1, Acly, Bivm,
Mob1a, Supt16, B4galt6, Zfp715, Pals1, Tspan15, Eif4a1, Arid4a, Rragb, Rnf149, Cttn, Pde12, Rps6ka6, Mysm1, Palld, Ndufv2, Capns1, Nek1, Zfr, Wdr5, Drg1, Pja2, Prelid3b, Rps15a, Oard1,
Rbms1, Tbk1, Clcn3, Abcb1b, Peli1, Bloc1s4, 4930453N24Rik, Rbfox2, Dusp6, Ybx3, Lrrc58, Nudt5, Znhit6, Zfp24, Klc1, Atl2, Sae1, Anxa7, Cdkn2aip, Hspb8, Rnf146, Mark3, Srbd1, Erc1, Vapa,
Set, Elf1, Rabgap1, Sephs2, Uhrf1, Paip1, Mtmr2, Hells, Iws1, Gpbp1, Lima1, Rab8a, Cmpk1, Dnaaf10, Cul1, Rprd2, Zfp994, Mepce, Thoc1, Zfp985, Tmem38b, Septin1, Dync1li1, Ddx10, Nkiras1,
Kif15, Bora, Bkgd, Zfp248, Dedd, Hnrnpa0, Pabpn1, Slbp, Kctd20, Rcor2, Hnrnpk, Haus2, Med14, Pex2, Aggf1, Fbxw7, Fbxo8, Nup37, Cd63, Bex1, Arhgap5, Tmem81, Bag4, Mylpf, Cmas,
Dnajc2, Utp4, Spg21, Rnf13, Rab18, Uri1, Eef1a1, Uso1, Zbtb12, Mphosph10, Fez2, Zfp42, Exosc3, Chmp3, Nudcd1
